# Profile Endotoxin Stimulated Primary GSE98810 2

Organism: Mus musculus
Source: Enrichr library RNAseq Automatic GEO Signatures Mouse
Set type: genes differentially expressed between conditions of a GEO RNA-seq study

Up-regulated or higher (250):
Abcc1, Abracl, Acod1, Acp5, Acsl1, Adam17, Adamts9, Adora2a, Akna, Alas1, Ampd3, Apbb1ip, Arl5c, Arrdc4, Batf, Bcl2a1a, Bcl2a1d, Birc3, Btg1, Calcrl, Casp4, Ccdc88b, Ccl2, Ccl22, Ccl3,
Ccl4, Ccl5, Ccl7, Ccl9, Ccrl2, Cd14, Cd274, Cd38, Cd40, Cd44, Cdc42ep2, Cdkn1a, Cers6, Cfb, Cflar, Clcn7, Clec4d, Clec4e, Clec5a, Clic4, Cmpk2, Coxfa4l3, Cxcl1, Cxcl10, Cxcl16,
Cxcl2, Cxcl3, Cybb, Dcbld2, Ddhd1, Dram1, Dtx3l, Eeig2, Ehd1, Ets2, F10, Fabp3, Fam20c, Flnb, Fnbp1l, Foxp4, Fpr1, Fth1, Gadd45b, Gbp2, Gbp3, Gbp5, Gbp6, Gbp7, Gch1,
Gclm, Gdf15, Gm15280, Gpd2, Gpr84, Gsap, Gvin2, H2-Q4, H2-Q7, Hck, Hcls1, Helz2, Herc6, Hivep3, Cpd, Hvcn1, Icam1, Icosl, Ifi203, Ifi205, Ifi211, Ifi47, Ifih1, Ifit1, Ifit2,
Igsf6, Ikbke, Il1a, Il1rn, Il2rg, Irak2, Irak3, Irf1, Irf7, Irgm1, Irgm2, Isg15, Itga5, Itgal, Jak2, Lacc1, Lcn2, Lcp2, Lilrb4a, Lmo4, Lpcat2, Lrrc8c, Maff, Malt1, Mapkapk2,
Marcksl1, Marco, Mcoln2, Mefv, Met, Micall2, Mllt6, Mmp14, Mmp9, Ms4a6c, Mtdh, Myadm, Nampt, Nfkb1, Nfkb2, Nfkbia, Nfkbib, Nfkbie, Nfkbiz, Nlrc5, Nlrp3, Nod2, Nrp2, Ntng2, Oas3,
Oasl1, Oasl2, Orai2, Osbpl3, Parp12, Parp14, Parp9, Peli1, Phf11d, Pilra, Plek, Plk2, Ppfibp2, Prdx1, Prdx5, Prkcd, Psme2, Ptges, Ptgs2, Ptprj, Rab20, Rab32, Rac2, Ralgds, Rasgef1b,
Rasgrp1, Relb, Rhbdf2, Rassf4, Rnd1, Rnf213, RP24-560O24.2, Rsad2, Rtp4, Saa3, Samsn1, Sdc4, Septin11, Serpinb2, Serpine1, Sh3bp5, Siglece, Slamf7, Slamf8, Slc11a2, Slc12a4, Slc15a3, Slc16a10, Slc25a37, Slc2a6,
Slc31a2, Slc39a14, Slc44a1, Slc49a3, Slc7a11, Slc7a2, Slco3a1, Slfn2, Slfn5, Slfn8, Socs3, Sod2, Sqstm1, Src, Srxn1, St3gal1, St3gal3, Stat1, Stat2, Stx11, Syk, Tap1, Tap2, Tapbp, Tgm2,
Timp1, Tlr1, Tlr2, Tma16, Tnf, Tnfaip2, Tnfaip3, Tnfrsf1b, Tnip1, Tnip3, Tor3a, Lcp1, Traf1, Trim30a, Trim30d, Txnrd1, Ube2l6, Vasp, Vcam1, Xaf1, Zbp1, Zc3h12a, Zc3h12c, Zdhhc18, Znfx1

Down-regulated or lower (250):
5031439G07Rik, 6430548M08Rik, AB124611, Abcc3, Abcd1, Abcd2, Abhd12, Acox3, Adam8, Add3, Adgre5, Adss1, Alox5ap, Ank, Ap1b1, Aph1c, Apobec1, Appl2, Arg1, Arhgap18, Arhgap19, Arhgap24, Arhgap25, Arhgap45, Arl11,
Arrdc3, Arsg, Asph, Atp13a2, Atp6v0a1, Atp6v0d2, Baiap2, C3ar1, Camk1, Camk1d, Ccr1, Ccr5, Cd300a, Cd300lb, Cd300lf, Cd93, Cdk20, Cebpa, Cerk, Comt, Coro1c, Coro7, Cpt1a, Cx3cr1, Cxcr4,
Cyth4, Daglb, Dgkz, Dhrs3, Dock2, Dock8, Eepd1, Ehd4, Emp1, Enpp1, Entpd1, Epas1, Epb41l1, Eps8, Erp29, Esyt1, F13a1, Fabp4, Fabp5, Fblim1, Fbxo32, Fcgr1, Fcgr3, Fes, Fgd4,
Fli1, Flvcr1, Fnip2, Frmd4b, Galc, Gas6, Gask1b, Gcnt1, Glul, Gng2, Gnpda1, Gpr146, Gpr157, Gsn, Gyg1, Hacd4, Hdac5, Hfe, Hip1, Hpgds, Hpse, Idh1, Il21r, Il6ra, Il7r,
Inpp5d, Iqgap2, Iqsec1, Irag2, Irf8, Itga6, Itgb5, Kif26b, Kif3a, Klc4, Lbh, Lfng, Lgmn, Lhfpl2, Lmo2, Lpar6, Lpxn, Lyl1, Maf, Mafb, Man1c1, Man2a2, Mbnl1, Mctp1, Mef2c,
Mertk, Mgat5, Mknk2, Msrb1, Mtss1, Mtus1, Mvb12b, Mxd4, Mxi1, Myo5a, Nav1, Nav2, Nbeal2, Nceh1, Nfatc2, Nipal3, Nlrc3, Tec, Nrp1, Nxpe5, Ophn1, Osbpl11, Otulinl, Oxct1, P2ry6,
Padi4, Paox, Paqr7, Pdxk, Pgap6, Pitpnc1, Pla2g15, Pld4, Plekhm1, Plin2, Plxnc1, Pnpla7, Pparg, Ppfia4, Prcp, Prkag2, Prune2, Tns1, Rab11fip5, Rab31, Rab3il1, Rab7b, Rasa3, Rasgrp3, Rassf2,
Rcbtb2, Rgs2, Rhob, Rin2, Rnasel, Rnf144b, Rnf150, Rnh1, S1pr1, Sec14l1, Selenop, Selplg, Serpinb8, Sesn1, Sgsh, Sipa1l2, Ski, Slc17a5, Slc26a11, Slc36a1, Slc37a2, Slc38a12, Slc45a4, Slc46a3, Slc6a6,
Slc9a9, Smarca2, Smim14, Snx24, Snx30, Snx5, Soat1, Xdh, St6gal1, Stab1, Stard8, Stard9, Steap3, Syne1, Tbc1d14, Tbc1d2, Tbc1d9, Tbxas1, Tcp11l2, Tex2, Tgfbi, Tgfbr2, Thbs1, Tifab, Timp2,
Tlr13, Tmem154, Tmem65, Tmem86a, Tmt1a, Tnfaip8l2, Tnfrsf21, Tnfsf12, Tnfsfm13, Tpcn1, Trem2, Tsc22d3, Tspan14, Ttc7, Ttyh3, Vps13c, Vsir, Wdfy4, Wnt4, Wwp1, Xylt1, Ypel3, Zfp395, Zfp704, Zranb3

Study: GSE98810
